Chd4 Repression Lineage Lymphopoiesis GSE123502 1
Mus musculus, Enrichr library RNAseq Automatic GEO Signatures Mouse

Study: GSE123502
Set type: genes differentially expressed between conditions of a GEO RNA-seq study

Up-regulated or higher (250):
Fads3 Nectin2 Gprasp2 Lzts2 Prob1 Clstn1 Adcy6 Ctbp2 Itsn1 Nostrin Maged1 Pmel Wdfy3 Tjp2 Sipa1l2 Epas1 Gkap1 Camkv Optn Epb41l5 Zcchc18 Cox6b2 Mtss2 Slc6a8 Vopp1
Lmtk3 St3gal6 Hmces Kif5c Rhod Arhgef40 Dennd5b Ighv1-72 Dennd3 Zfta Basp1 Atp9a Rem2 Tbkbp1 Nlgn2 Nrxn2 Ncs1 Erbb3 Slc29a4 Hpse Rcor2 Afap1l1 Lsr Ppic Runx2
Slc49a4 Gria2 Syngap1 Rragd Rtn4rl2 Fhod3 Nid2 H2bc27 Sall3 Mdk Dusp3 Mapk8ip2 Fbn1 Ell2 Ptk7 Vat1 Camk2a Filip1l Gpsm1 Tsc22d1 Iglon5 Slc44a1 Ctnnal1 Dtx4 Acot11
Plcb3 Ephb4 Mst1r Man1c1 Rundc3b Chga Lat Loxl2 Mef2c Rbp1 Mtcl2 Cd86 Tns1 Pycard Sun1 Gdf11 Ptpn14 Emp2 Atf5 Lonrf3 Arhgap23 H2ac25 Glis2 Celsr2 Peg10 Tspan3
Col18a1 Pfkp Pcgf2 Trps1 Plxnb1 Dzip1 Lgr4 Apobr Fgfr1 Jup Jcad H2-Q6 Homer3 Grik5 Plxnc1 Igsf10 Slc37a2 Cox6a2 Drc8 Eps8l2 Grhl2 Slc16a11 Fgd5 Dlg4 Epn2
Dbn1 Ctsl Ankrd13d Ninl Cass4 Rasgef1b Crip2 Trf Lrp1 Sik3 Ache Smoc1 Igfbp4 Atp11a Cd9 Rapgef3 Rgs7bp Phf19 Rnase4 Fndc3b Zfhx3 Arhgef10l Gm7489 Pald1 Ehbp1l1
P2rx7 Plxna3 Trpm2 Fbp1 Pde10a Adgrl1 Lpcat4 Pmepa1 Rep15 Snf8 Adnp2 Adamtsl4 Plac8 Rgs10 Hap1 Zfp385a Pcbp4 Marchf9 Megf6 2510009E07Rik Gask1b Notch3 Adgrl2 Cmtm4 Rapgefl1
Nckap5l Tnik Nol4l Lama5 Kcnip3 Fmnl2 Cd38 Bex2 Unc5a Npr1 Tubb2b Ltk Ptms Zcchc14 Afdn Nefh Myh10 Ddah2 Vamp3 Fgd6 Bag3 H1f0 Prkn Bin2 Lamb2
Tmem151b As3mt Card9 Sema6b Pou6f1 Efhd1 Ptprf F11r Itga3 Ly6a Ptprs Rims3 H1f10 Galnt3 Hr Bend4 Tubb2a Zbtb7b Slco3a1 Crim1 Mllt6 Tgif2 Socs2 Chd7 Brwd1
Btla Farp1 Ccr7 Stum AIM1 Myo15b Kank2 Brsk1 Jag2 Plekha7 Cbarp Ajuba Oaf Trio Shisa2 Plcd3 Aatk Celsr1 AC152063.15 Grk3 Arhgef17 Plekha3 Plcb4 Chd3

Down-regulated or lower (250):
Abi3, Acot2, Acp5, Adgrg1, Adgrg3, Agl, Aip, Akap12, Akr1e1, Aldh1b1, Alpl, Amz2, Ap2s1, Ap3m2, Ap4m1, Arb2a, Arhgef5, Ascc3, Atl3, AW554918, B3gnt8, Bacc1, Bbs4, Bcat1, Bckdk,
Bin1, Bmal1, Bst1, Cacfd1, Cacna1e, Cacnb1, Calhm2, Camta2, Carmil2, Ccdc124, Ccdc167, Ccdc69, Ccnd3, Cd37, Cd79a, Cdkn2c, Cep164, Cep290, Cep41, Chd4, Chmp2a, Cln5, Cmtr2, Cnn1, Col5a3,
Cops7a, Crlf2, Cyfip1, Dhx16, Dhx34, Dis3l2, Dmac2, Dnajc21, Dock10, Drc7, Dync2i1, Edaradd, Ehd2, Elovl1, Eme1, Enpep, Ephb6, Ets2, Evi5l, Evpl, Ezh2, Fam220a, Fam78a, Fanci, Fbxo22,
Fchsd1, Fcrla, Fsip2l, Galnt10, Gfra2, Gmfg, Gng10, Gngt2, Gpr171, Gprin3, Gpsm2, Grb7, Gss, H2-Ob, Hdac10, Hdac11, Hgs, Hivep3, Ift172, Il27ra, Il33, Il3ra, Impdh1, Ino80e, Iqsec1,
Jak3, Josd2, Kbtbd4, Kcna5, Kcng1, Kcnn4, Rbp2, Kif13a, Kifap3, Ldah, Lgals9, Lig3, Lig4, Lrrn4, Lynx1, Mapkbp1, Mcrip1, Mdc1, Med15, Mei4, Mettl23, Mien1, Mogs, Mrgpre, Mtrr,
Mvb12b, Myo18a, Myom2, Napsa, Ncf4, Nf2, Nme4, Nup205, Osbpl2, Osbpl9, Otub2, Pacs1, Pacs2, Parn, Parp6, Parvb, Parvg, Pcbp3, Pcdh9, Pcp4l1, Pdlim2, Pex5, Pgap3, Pgghg, Phactr2,
Phldb3, Pik3ip1, Pitpnc1, Pkp3, Pla2g12a, Plag1, Plcb2, Plekha2, Plpp3, Pold4, Polg, Pomgnt1, Ppa1, Ppl, Pstpip1, Ptgr3, Rab29, Rac2, Rad50, Rap2b, Rassf5, Reln, Rfk, Rgs3, Rhno1,
Ripor1, Rmnd5b, Rnf157, Robo3, Rrp8, Rtl6, Scn2b, Scn4b, Selenom, Sema4b, Sla, Sgpp1, Sgsm1, Shc4, Shkbp1, Sil1, Slc12a3, Slc12a7, Slc25a45, Slc39a3, Slc43a3, Slc45a4, Slc50a1, Slc52a3, Smad7,
Snap29, Snx30, Sorcs2, Spart, Spidr, Spred1, Srl, Stat5a, Stk11ip, Tarbp1, Tbc1d10c, Tbc1d4, Tbc1d8b, Tdrkh, Tle6, Tm9sf1, Tmco4, Tmem106c, Tmem260, Tmem8b, Tmem91, Tmprss3, Tmub1, Tnfrsf8, Tpm1,
Traf3ip2, Trappc1, Trappc5, Trim68, Tshz1, Ttll11, Ubash3a, Ubl7, Ubtf, Usf3, Usp33, Usp46, Uvssa, Vipr2, Vpreb1b, Vps39, Vps41, Vps8, Wdsub1, Zbtb12, Zbtb9, Zc3hav1l, Zfp692, Zfp90, Zfyve16
